Organism: Rattus norvegicus
Source: Enrichr library TG GATES 2020
Set type: genes differentially expressed in rat or human cells and tissues after a compound
Resource: https://toxico.nibiohn.go.jp/english/

Genes (438):
Ablim3, Acaca, Acer2, Ackr3, Acly, Acvr1, Adamts1, Adh1c, Adh7, Adipor2, Adm, Adora2b, Agl, Aifm2, ALDR5, Alpl, AMD2, Ammecr1l, Amot, Ankrd33b, Anks4b, Por, Arhgap24, Arhgap6, Arl11,
Arl4a, Arrdc3, Arrdc4, Asl, Tat, Atp1b1, B4galnt1, Baiap2l1, Baz1a, Bcl2l11, Bcl3, Bmf, Btg2, C11h21orf91, C1h11orf24, C1h19orf48, C5h1orf210, Caprin2, Card10, Ccdc6, Ccn2, Ccna2, Cd163, Cd200r1l, Cd83,
Cdc23, Cdc37l1, Cdc42ep3, Cdc42ep4, Cebpb, Cenpw, Cep152, Cep70, Cgn, Chac2, Chd7, Chmp1b, Cimap1b, Cipc, Cish, Clca2, Cldn25, Cldn3, Cmya5, Cobl, Coq10b, Cpt1a, Crb3, Crebrf, Csnk1d,
Csnk1g3, Ctdspl, Cxcl12, Cyp17a1, Cyp4b1, Dapk2, Dcaf13, Ddit4, Ddx20, Dennd1b, Depdc1, Dipk1c, Dipk2a, Dram1, Dtx4, Dusp1, Dusp6, Edc3, Edem1, Ednra, Ednrb, Eeig2, Eepd1, Egr1, Eif1a,
Ell2, Elovl6, Enc1, Eola1, Epb41, Epc2, Epha2, Epha4, Ermp1, Etfbkmt, Eva1a, Exph5, Fabp5, Fam107b, Fam180a, Fam204a, Fam222a, Fam89a, Fasn, Faxdc2, Fbxo30, Fbxo34, Fem1a, Fgf21, Fhl2,
Filip1l, Fkbp5, Flcn, Fmo1, Fmo2, Fmo3, Fn3k, Fnip2, Foxa1, Foxa2, Foxa3, Foxh1, Foxo1, Foxo3, Foxp1, G0s2, Gadd45b, Gadd45g, Gar1, Gata4, Gfra3, Gipc3, Gja4, GM28035, GM4961,
Gnl3, Got1, Gpam, Gpatch4, Gpr146, Gpsm2, Gramd4, Greb1l, Grem2, Grm8, Gtpbp4, Gucy1b2, H6pd, Hdhd3, Herpud1, Hes1, Hhex, Hivep1, Hmgcr, Hmox1, Hook3, Hopx, Hps4, Hrk, Hspa1a,
Hykk, Id4, Ier2, Ier3, Ifrd1, Igf2bp3, Igfbp1, Il6r, Inhba, Inpp5f, Insig1, Ip6k2, Iqgap3, Irf2bp2, Irf6, Irgm2, Irgq, Irs3, Irx1, Ivns1abp, Jam3, Jun, Kank1, Kank2, Kcnh1,
Kcnj8, Kdsr, Kif21a, Klf10, Klf11, Klf13, Klf15, Klf9, Klhl23, Lama3, Lamc1, Lcn2, Leng1, Lima1, Lmnb1, LOC100912041, LOC100912151, LOC100912622, LOC102546432, LOC102550246, LOC102553917, LOC102554796, Lpar6, Lpin1, Lrig1,
Lrrfip1, Lysmd2, Lyst, Mafb, Map4k4, Mbnl2, Mcm10, Meis1, Mfsd2a, Mgp, Mical3, Mid1ip1, MINUTE, Mknk2, Mphosph10, Mpzl2, Mt2, Mtss1, Mup4l1, Myc, Myorg, N4bp2l1, Nacc2, Nedd9, Net1,
Nfe2, Nfe2l2, Nfkbia, Noct, Nol8, Nr0b2, Nr1d1, Nr1d2, Nr1i2, Nr3c1, Ntmt1, Nudt4, Nuf2, Nupr1, Oaf, Onecut2, Osgin1, Otub2, P2ry1, Pabpc1l2a, Palmd, Pard3, Paxip1, Pcdh18, Pclaf,
Pdcd4, Pdgfrb, Per1, Per2, Pfkfb1, Pgpep1, Phlda3, Pim3, Pkdcc, Pla2g12a, Pla2g2d, Plcxd2, Plekhm3, Plxna2, Polg2, Poteml2, Ppan, Ppara, Ppargc1a, Ppargc1b, Ppcs, Ppfibp2, Pprc1, Pptc7, Prdm10,
Prkag2, Prkcz, Proser2, Ptpdc1, Ptpn1, Ptpn3, Pvr, R3hdm2, Rab30, Rab40b, Rapgef5, Raph1, Rasgef1b, Rassf4, Rb1, Rbbp8nl, RBM12B1, Rbm15, Rbm43, Rell1, Retreg1, Rfwd3, RGD1559600, Rgs3, Rhpn2,
Rin2, Riok2, Riox1, Rnf125, Rnf144a, Rnf144b, Rnf169, Rnf39, Rnf8, Rnmt, Rprm, Rrs1, Rsrp1, Rtp3, Sdc4, Sds, Sgk1, Sgsm2, Shisa3, Shld2, Skida1, Slc16a10, Slc1a3, Slc1a4, Slc20a1,
Slc25a15, Slc25a25, Slc25a29, Slc25a32, Slc25a33, Slc2a1, Slc34a2, Slc35a5, Slc38a2, Slc41a3, Slc49a4, Smc4, Smtn, Sox4, Spag9, Spc24, Sppl3, Spring1, Sprtn, Spsb1, Spsb4, Srfbp1, Srsf4, Stambpl1, Stard13,
Stat3, Stk38l, Ston2, Syne1, Taf4b, Tbc1d31, Tcf19, Tcf7l1, Tcf7l2, Tdo2, Tent2, Tfap4, Tgfb3, Thoc5, Tjp2, Tjp3, Tmcc1, Tmem150c, Tnfaip2, Tnfrsf11b, Tom1l2, Tor3a, Tp53inp1, Tppp, Tra2a,
Trib3, Trim36, Trim45, Trmt6, Trmt61a, Tsc22d1, Tsc22d3, Tsku, Tsr1, Ttpal, Ube2g2, Usp2, Veph1, Vgll4, Vps37b, Wasl, Wdr43, Wrn, Xiap, Zcchc24, Zfhx3, Zfp189, Zfp267, Zfp354a, Zfp36l1,
Zfp385b, Zfp592, Zfp618, Zfp622, Zfp639, Zfp68, Zfp697, Zfp703, ZFP740, Zfp84, Zmym4, Zmynd8, Znrf2

Gene list: 3hr bromoethylamine
